Gene list: Xaliproden
Species: Homo sapiens
Database: Enrichr library LINCS L1000 Chem Pert Consensus Sigs
Set type: genes differentially expressed after treatment with a drug or compound
Resource: https://maayanlab.cloud/sigcom-lincs/#/Download

Up-regulated or higher (248):
NT5E PANX1 CDKN1C PNOC HEPH SCGB2A1 ELP1 SLC30A1 AMIGO2 LDB3 ASPM FCGR2C LPAR1 KDM3A PFDN4 CSE1L C3 NCKAP1L PGAM1 IFI16 CCR2 PANK2 BHLHE41 PXDN CCT5
PHTF2 NKX2-2 PTP4A3 IGF1 GNAI1 HSPA8 SPON2 LAPTM4B DEGS1 SQOR GINS1 NRIP1 APOL1 CDCA4 STK10 GCH1 METRN GOLGA8A CEBPB BTBD3 TPPP3 DCN JCHAIN ARNT2 FAP
TJP2 TRAPPC3 FCGR2A HOXB7 SEMA4C NID1 BPHL PLK1 IL15 TNFSF10 DDX47 EVI2A LSM5 MAF MOB4 TAP1 LPAR6 PDGFRL DCPH1 SLC2A5 HOXD1 RECK DENND1B PSMA3 HOXA10
UGDH SKP2 REG1A FGFR1 GRK5 COL6A2 NVL MYBL1 CPOX THBS2 DSP MAP3K7CL SERPINB9 DMAC2L APEX1 HSPA4 ATAD2 LY6E ABCC4 PDGFRB MAFB KRT18 GPRC5A KRT17 FBLN2
SMARCE1 VCP CFI IGF2BP3 PBK BACH1 ALOX5 NUP85 ADO LANCL2 ITPR3 CP C2CD5 HAT1 TNFAIP6 GBP1 LMO2 MTR PLEKHA5 DLD PTK2 DAXX TUBB6 GNAS ENPEP
COL4A5 ASPN CYTIP HLA-DQA1 SLC43A3 CHN1 SPON1 TEAD4 GUSB FADD RREB1 RTN1 PUF60 GATA2 KRT81 NUAK1 DNAJA3 DTL EGFL6 TFAP2C DAPK1 CXCL10 PSMA2 KCNN2 UCP2
MXRA5 HSP90AA1 GAS1 CFH COL11A1 CD320 CNIH4 SLCO3A1 COL4A2 CCT6A EGR2 FCGBP CLIC5 GYG2 COL10A1 LEPROT GIMAP6 SNX10 CA2 GREM1 AIM2 VRK1 HSPA6 TSPAN15 SGK1
MAPK6 CMAS CYP26B1 PDLIM5 CBX3 SLCO1B3 HMGCS1 SNAI2 ECM2 TMEM70 FKBP4 TDO2 STAP1 FEN1 HOXB2 SLC12A2 FNTA TXNDC9 SELENOP RTN2 CASP10 LUM CD40 STK17A TM9SF3
DPYSL3 HEATR1 PSMA7 MARCKSL1 ELK3 NELL2 CTSK NLGN4X DNM1L ZNF217 COL15A1 GDF11 SPARC OBSL1 ZNF623 POLE2 RET TGFBI NPY1R WT1 KIF2A ITIH5 RRM1 FOXF2 COL3A1
DUSP7 CFB AADAC MECOM KIF14 TGFBR3 CDC20 CX3CR1 UTP3 HMG20B BMP7 DSC3 FRZB REG3A TFRC RBM34 MYRF PCNA GPRC5B CCNE2 MUC16 PPL PPOX

Down-regulated or lower (249):
ABCA3, ABCC3, ABCG1, ABLIM1, ACOT7, ACSL1, AGR2, AKAP12, AKAP8, AKAP9, ALDH1A1, ALDH1A3, ALDH2, ALDH3A2, ANO10, AOC1, AREG, ARG2, ASAP2, ASCL1, ATP6V0C, ATP8A1, ATP9A, AUTS2, AZGP1,
BABAM2, BBOX1, BCL11A, BCL2A1, BCR, C2CD2, CA12, CAMP, CAPG, CD2, CD3D, CD3E, CD7, CD9, CDA, CEACAM6, CHMP1B, CHMP2A, CHP1, CHPT1, CITED2, CLU, CNPPD1, COX7A2L, CPD,
CRISP3, CRNN, CRYM, CST7, CTDSP2, CTSB, CTSZ, CYB561, CYB5A, CYP27B1, CYP4F3, DACH1, DDIT3, DDIT4, DEFA4, DHDDS, DIXDC1, DKK1, DNAJB1, ECHDC2, EEF1AKMT3, EFNB2, EGF, ELMO1, ENC1,
ERAP2, EREG, F12, FAM107A, FBXL5, FGFBP1, FHL1, FIBP, FKBP1B, FLRT3, FMO2, FOS, FOSB, FSD1, G0S2, GADD45G, GALNT1, GLUL, GOT1, GPER1, GPX3, GSTM3, HERC6, HIP1, HMGCS2,
HMOX1, HOPX, HPRT1, HS1BP3, HSPB1, HTRA1, ICA1, IFT20, IL1R2, IL6ST, KCNAB2, KCNG1, KDELR3, KDM5D, KDM6B, KIF5C, KLF9, LAMA3, LAMP1, LCN2, LILRA4, LPL, LRBA, LTA4H, LTBP2,
LYST, MAFF, MAP1LC3B, MAP7, MCTP1, MGAM, MGLL, MGP, MGST3, MICAL1, MICAL2, MID1, MMP9, MSL2, MYB, MYL6B, NADK, NAV2, NBAS, NCAM1, NCOA1, NDRG4, NDUFA3, NEBL, NFATC3,
NPR3, NQO1, NR1D2, NRCAM, NUPR1, ORM1, OS9, PAH, PALLD, PAM, PCP4, PCTP, PCYOX1, PDE8B, PDP1, PEG10, PER1, PGD, PGGHG, PHACTR2, PHLDA1, PHYH, PKIG, PLBD1, PLCB1,
PLEKHA1, PLK3, PLPP3, POLDIP2, POLR2I, POLR2L, PPP1R3C, PRKCH, PRSS3, QPCT, RBP4, RCN1, RHCG, RHOB, RPRD2, RPS4Y1, RPS5, RRAGD, RRAS, RRP12, S100A9, S100P, SERP1, SERPINB1, SERPINB2,
SFTPA2, SH3YL1, SIRT3, SLC16A4, SLC26A2, SLC47A1, SLC5A6, SLC67A1, SLIT2, SLURP1, SMS, SNAP25, SNCA, SORBS2, SOX9, SPIB, SPINT2, ST6GALNAC2, STC2, STMN2, STX8, TACC2, TAGLN3, TBC1D8, TESC,
TF, TGFA, TGFBR2, TGIF1, TNFAIP3, TSPAN31, TSPAN5, TSPAN7, TSPO, TSPOAP1, TSPYL5, TTC39A, TUBB2A, TYK2, UBL3, UCHL1, VWF, WIF1, WIPI1, YPEL5, ZC2HC1A, ZMAT3, ZNF586, ZSCAN18
